# L-23

Organism: Homo sapiens
Source: Enrichr library LINCS L1000 Chem Pert Consensus Sigs
Set type: genes differentially expressed after treatment with a drug or compound
Resource: https://maayanlab.cloud/sigcom-lincs/#/Download

Up-regulated or higher (249):
ADAMDEC1, ADD3, ADGRG1, ADH5, ADM, ALAD, ALDH3B2, ALDH6A1, ALOX5AP, AMMECR1, ANP32A, ANP32B, AP1S2, APOBEC3B, ARHGAP32, ATP5IF1, BBX, BLNK, BNIP3L, BRD2, BST2, C2CD2, CA12, CALCOCO2, CAMK2N1,
CASP2, CCR1, CD14, CD99, CDC20, CDC42SE1, CEACAM1, CEACAM7, CEP57, CEP70, CETN2, CHEK2, CHI3L1, CHI3L2, CHL1, CLC, CLCA1, CLEC2B, COL1A2, COL6A1, CPB1, CRABP2, CRISP3, CSF3R, CSGALNACT1,
CTSZ, CXCL8, CXCR4, DACH1, DACT1, DDR2, DDX3Y, DEFA5, DEFA6, DLGAP5, DRC9, DVL3, EFHD1, EIF1AY, EIF2AK1, EPHB2, ERAP2, EYA2, FCER1G, FCGBP, FCGR2B, FGFR3, FMOD, FOSB, FOXF1,
FZD7, GATM, GBP2, GGH, GIMAP4, GJA1, GLG1, GLUL, GSR, HLTF, HMGB2, HMGB3, HMMR, HNRNPA0, HNRNPA1, HOXC10, HSD11B2, IFI16, IFI27, IFI44, IFI44L, IFIT1, IFITM1, IGFBP5, ITGB3BP,
JAK2, KDM5D, KIF14, KIF20A, KLHDC8A, KLHL21, KLK10, KLK6, KRAS, KRT23, LAMA3, LCN2, LEF1, LEFTY1, LGALS3, LMNB1, LMO2, LPAR6, LRRC17, LRRFIP1, LTBP1, LUC7L3, MAB21L2, MAN1C1, MAP2K6,
MEF2C, MEIS1, MFF, MGP, MMP9, MRFAP1L1, MRPS16, MSX1, MTMR11, MX1, MYLK, NCK1, NDC80, NDP, NDUFB5, NDUFB8, NEK2, NIPSNAP2, NOD2, NRN1, NUSAP1, OAS1, OAS2, OGA, OLFM1,
OLFM4, PADI2, PALMD, PBX1, PCGF2, PCLAF, PCYOX1L, PDGFD, PDIA3, PDZRN3, PEG3, PF4, PGAM1, PI3, PIGP, PITX1, PJA2, PLBD1, PMEPA1, PRC1, PRKAR2B, PRKCH, PROM1, PRRC2B, PSIP1,
PSRC1, PTCH1, RAB14, RACGAP1, RANBP9, RARRES1, RBBP4, RCBTB2, RCN2, RDH11, RFC1, RHCG, RNASE2, RNASE6, RNF167, RPS4Y1, RRM2, S100A2, S100A7, S100A8, S100A9, S100P, SCGB1D2, SCGB2A1, SCGB2A2,
SCPEP1, SELL, SEMA3A, SEMA3F, SERINC3, SERPINA3, SERPINB2, SERPINE2, SESN1, SFRP1, SGCB, SLC26A2, SLC35E2B, SMARCD3, SMARCE1, SMIM8, SOX9, SPCS1, SQLE, SRC, SRSF5, SSBP2, SSR1, SSX2IP, STAR,
STC1, SYNM, TAF12, TAF9B, TBL1XR1, TKTL1, TMEM106C, TMEM47, TNFAIP3, TRPS1, TSPAN5, UBE2C, UBE2G1, UBR5, UFL1, UGT2B17, UNC119B, UQCRH, USP9Y, XPO7, YWHAZ, ZFPM2, ZNF264, ZNF586

Down-regulated or lower (248):
IL32, CCDC86, GPC3, PELI1, TGFBR2, RAI14, SPP1, ABAT, HSPA8, GNB2, ARHGAP29, FIS1, AZGP1, ST3GAL5, SLC6A14, MAOA, CA2, FABP5, SFTPC, TNFRSF12A, INPP4B, DNAJC6, ANPEP, PON3, CXCL2,
AXL, ABHD6, PGC, SLC34A2, CUX2, PDE4DIP, FGB, APOD, AKR1C1, DNAJC12, CXCL13, TPD52, GNMT, POLR3K, DENND5A, GLS, TNFAIP8, EDEM1, TIMP3, SMC1A, TAGLN2, SLC27A2, RGS16, PXDN, MGLL,
COQ8A, UXS1, PLAC8, SFTPD, PSMD8, ANOS1, SLC25A1, BCL2L1, EPHA2, PLK2, SFTPA2, PERP, AKR1B1, TACC2, TPSAB1, LMO3, SLCO4A1, SYT1, SLC17A5, ENPP2, AKAP12, FOSL1, NRCAM, MICAL2, SNAP25,
FBP1, KCNS3, PDGFC, MYC, COG7, PHACTR2, BOP1, LPL, NEDD4, ELOB, PFKL, ABCA3, DKK1, ALB, DST, COL4A2, TSPAN13, FHL2, SPHK1, SLC39A14, NEFM, FGG, TMPRSS2, PAM16, ADARB1,
MACF1, MGRN1, CXCL14, LITAF, SCUBE2, NPTX2, BAD, MT1M, IFRD2, IRS2, MLST8, PCSK1N, NNMT, MYBPC1, MRPS12, ANXA3, MYRF, EDN1, OAT, RTN1, THBS1, NXN, ALOX15B, MMP7, MYH10,
HMOX1, PXDC1, KRT8, PIEZO2, ADRM1, PMM2, RETREG1, MAD1L1, CPA3, WDR1, FABP4, HPGD, SORBS3, TM4SF4, C4BPA, EPCAM, NEDD9, NR3C1, TGM2, SPOCK1, WSB2, RBBP8, SAMD4A, MSMB, MSLN,
DDAH1, DUSP2, PTPRM, MET, PRKCZ, ADO, PPARG, PLOD2, CASP10, POSTN, CYFIP2, GNAI1, HHEX, NOTCH2NLA, MTCL1, HSD17B6, SPINT2, AMIGO2, PHLDA2, SOCS1, CAV2, MFAP5, LGALS3BP, BYSL, INHBA,
FLNB, KRT7, STMN2, IL6, VSNL1, AKR1C3, SFTPB, AHSG, HMOX2, EGR2, PUF60, TGFA, CHN1, KRT18, PMP22, RAB11FIP2, HMG20B, IGFBP3, CTSE, SERPINE1, DRAM1, DAPK1, DHRS2, MCOLN1, ODC1,
TARP, RAB32, ALCAM, MYOF, NKX2-1, FGA, RFTN1, IGFBP1, CLDN1, ME1, SMPDL3A, TMEM131L, ASS1, ME3, RNF128, P3H2, WWC2, ENPP1, PAPSS2, GDF15, TFPI, CIAO3, ELN, DSP, FERMT2,
ADGRF5, FADS3, MT1X, TSPAN8, CD55, PIN1, MMP2, ANXA4, MARCO, DLC1, ACSL1, RRAS2, SDC4, SCG5, TPM1, MT1F, BICC1, DNAJA3, SV2B, POLR2E, ASL, BFAR, SCGB1A1
